# Tomivosertib_Hs 766T

Organism: Homo sapiens
Source: Harmonizome dataset Tahoe Therapeutics Tahoe 100M Perturbation Atlas
Set type: drug perturbation
Association: gene-drug perturbation associations by differential expression of gene following drug perturbation
Measurement: gene expression by RNA-seq

Tomivosertib perturbation in Hs 766T cell line (Tahoe Therapeutics)

Increased expression (100):
GAPDH, MT2A, RPS6, B2M, RPS8, ANXA1, DSTN, NFATC2, POTEF, PTMA, APLP2, HSP90AB1, NDRG1, GOLGA4, SQLE, IFITM3, ENO1, FTL, RPL11, PPDPF, RPS12, TMSB10, RACK1, RPS19, RPS13,
ESYT2, HSP90AA1, RPS3, RPLP2, RPL12, KTN1, DPM1, RPL37A, EIF1, KMT2E, BHLHE40, RPS2, RPL5, RPLP1, LMNA, MT1X, YBX1, LDHA, RPL37, EIF2S2, FTH1, ALDH3A1, S100A6, SLK, TOP2A,
EZR, ARRDC3, MBNL2, RPS27, TAF1D, PRRC2C, PSMA7, RPL31, S100A10, RPLP0, HSP90B1, CLU, SQSTM1, ZFP36L1, MT1E, EEF2, UBC, SLC2A1, SH3BGRL3, IFITM1, KRT17, CD44, RPL8, CSTB, RBPJ,
MARCKS, RNF145, YWHAB, PCBP2, ADM, RPS25, TOP1, NUCKS1, FOSB, ARID4B, H1-0, PKM, RPL36, RPL19, SERPINE1, RPL35A, RPS21, TTC3, RPS14, RPL26, TXNIP, WASF2, RPS20, CYB5R3, LOC102724023

Decreased expression (100):
- CD55 (CD55 molecule (Cromer blood group))
- IL1RAPL1 (interleukin 1 receptor accessory protein like 1)
- FLNB (filamin B)
- DPYD (dihydropyrimidine dehydrogenase)
- AHNAK (AHNAK nucleoprotein)
- MTSS1 (MTSS I-BAR domain containing 1)
- TIMP3 (TIMP metallopeptidase inhibitor 3)
- SLC35F3 (solute carrier family 35 member F3)
- ST3GAL6 (ST3 beta-galactoside alpha-2,3-sialyltransferase 6)
- PHLDB2 (pleckstrin homology like domain family B member 2)
- PDE4D (phosphodiesterase 4D)
- PRELID2 (PRELI domain containing 2)
- OSMR (oncostatin M receptor)
- PLEC (plectin)
- DDX60L (DExD/H-box 60 like)
- MECOM (MDS1 and EVI1 complex locus)
- RIN2 (Ras and Rab interactor 2)
- SULF1 (sulfatase 1)
- CEMIP (cell migration inducing hyaluronidase 1)
- FOXO1 (forkhead box O1)
- CDH11 (cadherin 11)
- PALM2AKAP2 (PALM2 and AKAP2 fusion)
- MACF1 (microtubule actin crosslinking factor 1)
- ADAMTS16 (ADAM metallopeptidase with thrombospondin type 1 motif 16)
- KCNMA1 (potassium calcium-activated channel subfamily M alpha 1)
- RIGI (RNA sensor RIG-I)
- DOCK5 (dedicator of cytokinesis 5)
- TRIO (trio Rho guanine nucleotide exchange factor)
- BLCAP (BLCAP apoptosis inducing factor)
- HSD17B2 (hydroxysteroid 17-beta dehydrogenase 2)
- PALLD (palladin, cytoskeletal associated protein)
- HIVEP3 (HIVEP zinc finger 3)
- ADAMTS6 (ADAM metallopeptidase with thrombospondin type 1 motif 6)
- SMYD3 (SET and MYND domain containing 3)
- RAD51B (RAD51 paralog B)
- ITGA2 (integrin subunit alpha 2)
- PDLIM5 (PDZ and LIM domain 5)
- BCAR3 (BCAR3 adaptor protein, NSP family member)
- EPB41L1 (erythrocyte membrane protein band 4.1 like 1)
- HSPA5 (heat shock protein family A (Hsp70) member 5)
- NEK7 (NIMA related kinase 7)
- GRB10 (growth factor receptor bound protein 10)
- PSD3 (pleckstrin and Sec7 domain containing 3)
- EFNA5 (ephrin A5)
- THSD4 (thrombospondin type 1 domain containing 4)
- BMAL2 (basic helix-loop-helix ARNT like 2)
- ITGBL1 (integrin subunit beta like 1)
- PRSS23 (serine protease 23)
- ASPH (aspartate beta-hydroxylase)
- RABGAP1L (RAB GTPase activating protein 1 like)
- AOPEP (aminopeptidase O (putative))
- NAV2 (neuron navigator 2)
- FOXP1 (forkhead box P1)
- KIAA1217 (KIAA1217)
- TNS3 (tensin 3)
- ZEB1 (zinc finger E-box binding homeobox 1)
- RASAL2 (RAS protein activator like 2)
- ZC3HAV1 (zinc finger CCCH-type containing, antiviral 1)
- ASAP2 (ArfGAP with SH3 domain, ankyrin repeat and PH domain 2)
- EXOC4 (exocyst complex component 4)
- ANO1 (anoctamin 1)
- MAML2 (mastermind like transcriptional coactivator 2)
- BCL2L1 (BCL2 like 1)
- PTK2 (protein tyrosine kinase 2)
- IMMP2L (inner mitochondrial membrane peptidase subunit 2)
- MTAP (methylthioadenosine phosphorylase)
- LAMC2 (laminin subunit gamma 2)
- AMOTL1 (angiomotin like 1)
- SULF2 (sulfatase 2)
- FUT8 (fucosyltransferase 8)
- HMGA2 (high mobility group AT-hook 2)
- HSPG2 (heparan sulfate proteoglycan 2)
- CDK6 (cyclin dependent kinase 6)
- SLC45A4 (solute carrier family 45 member 4)
- DPYSL2 (dihydropyrimidinase like 2)
- PARP4 (poly(ADP-ribose) polymerase family member 4)
- EGFR (epidermal growth factor receptor)
- UTRN (utrophin)
- MPRIP (myosin phosphatase Rho interacting protein)
- DOCK9 (dedicator of cytokinesis 9)
- ABI3BP (ABI family member 3 binding protein)
- DCBLD2 (discoidin, CUB and LCCL domain containing 2)
- METTL15 (methyltransferase 15, mitochondrial 12S rRNA N4-cytidine)
- DGKH (diacylglycerol kinase eta)
- NRIP1 (nuclear receptor interacting protein 1)
- ITGA6 (integrin subunit alpha 6)
- ACTN4 (actinin alpha 4)
- VCL (vinculin)
- GNB1 (G protein subunit beta 1)
- C4BPB (complement component 4 binding protein beta)
- PTPN13 (protein tyrosine phosphatase non-receptor type 13)
- PODXL (podocalyxin like)
- FRMD4B (FERM domain containing 4B)
- ITGA3 (integrin subunit alpha 3)
- EXT1 (exostosin glycosyltransferase 1)
- CNTNAP3 (contactin associated protein family member 3)
- NIBAN2 (niban apoptosis regulator 2)
- TSC22D1 (TSC22 domain family member 1)
- PYGL (glycogen phosphorylase L)
- NRCAM (neuronal cell adhesion molecule)
